Organism: Homo sapiens
Source: Enrichr library LINCS L1000 Chem Pert
Set type: genes differentially expressed after treatment with a drug or compound
Resource: https://clue.io/

Up-regulated or higher (45):
KCND3 NOS3 PMS2P5 IGKC HBB WSB2 ARID5B HUS1 CASP1 DDX31 WNT7A NPEPL1 DYNLT3 ZXDC NR0B2 IL17RC LOC145678 RREB1 ATF4 NR0B1 ABR AFF1 REEP4 CCDC91 KIF5C
NRP1 ANO10 NABP1 RARB RPA1 DDX28 IDUA ENDOU INTS9 ALOX5AP SYNRG MPZL1 PCLAF TNFRSF11B ATXN10 CAPG HUNK YRDC ITCH ID4

Down-regulated or lower (69):
ACOT13, ADCY2, ADD3, ADGRB3, ADIPOR2, ANK2, ANXA5, AOAH, AP3D1, ARHGEF40, ASB1, ATP5MJ, ATP5PD, ATXN2, BCAT1, BEND5, BTN3A1, BUB1, C2CD2, CALM1, CAPNS1, CASP10, CASP6, CD47, CD68,
CD84, CDKL5, CHRNG, CIB2, CIC, CNIH1, COL4A6, COL5A1, COMT, CRLF2, CYP2D6, DAO, DAXX, DCTN5, DDR1, DDX27, DEGS1, DHRS12, DLEC1, EGFR, EIF4G1, GM2A, GOLGB1, GPATCH3, GRK3,
GSTA1, H2BC5, HAMP, HROB, ILK, ITGB5, LSR, MTCL1, OXCT1, PPAT, PSME2, RASGRF1, RPN1, STAT5B, TFDP1, TSR3, WASF3, ZC2HC1C, ZPBP

Set: CPC006 PC3 6H-teniposide-1.25
